Organism: Homo sapiens
Source: Harmonizome dataset NIBR DRUG-seq U2OS MoA Box Gene Expression Profiles
Set type: drug perturbation
Association: gene-drug perturbation associations by differential expression of gene following drug perturbation
Measurement: gene expression by RNA-seq

Increased expression (2):
- RPL38 (ribosomal protein L38)
- RPS29 (ribosomal protein S29)

Decreased expression (1):
RTF1

Gene set: DC-05-LU10_10uM
Dose=10uM, (S)-3-{[1-(2-Fluoro-Phenyl)-5-Hydroxy-1h-Pyrazole-3-Carbonyl]-Amino}-3-O-Tolyl-Propionic Acid targeting CTSA (Novartis, 60182322)
Link: https://pubchem.ncbi.nlm.nih.gov/compound/60182322
